CRCGN011_HEPG2_24H:D20
Homo sapiens, Harmonizome dataset Carcinogenome Chemical Perturbation Carcinogenicity Signatures

trans-cinnamaldehyde 20.2 um perturbation at 24 h in HEPG2 (Carcinogenome)

Set type: small molecule perturbation
Association: gene-small molecule perturbation associations by differential expression of gene following small molecule perturbation
Measurement: gene expression by L1000 assay

Increased expression (24):
LCN2, CARMIL1, EPHB2, MYLK, UBQLN2, LOC122526780, HEBP1, SSBP2, ATP11B, NMU, CEBPZ, PLSCR3, MAST2, CYB561, GNE, ADAT1, MELK, GBP1, COPS7A, RNF167, FLNC, TEX10, RHBG, BPHL

Decreased expression (27):
- IARS2 (isoleucyl-tRNA synthetase 2, mitochondrial)
- TLCD3A (TLC domain containing 3A)
- DSG2 (desmoglein 2)
- CNDP2 (carnosine dipeptidase 2)
- SLC7A5 (solute carrier family 7 member 5)
- KDM3A (lysine demethylase 3A)
- CDC20 (cell division cycle 20)
- ST6GALNAC2 (ST6 N-acetylgalactosaminide alpha-2,6-sialyltransferase 2)
- MAPK13 (mitogen-activated protein kinase 13)
- VDAC1 (voltage dependent anion channel 1)
- HEATR1 (HEAT repeat containing 1)
- DHRS7 (dehydrogenase/reductase 7)
- GNAS (GNAS complex locus)
- DERA (deoxyribose-phosphate aldolase)
- OMG (oligodendrocyte myelin glycoprotein)
- SUPV3L1 (Suv3 like RNA helicase)
- HPGD (15-hydroxyprostaglandin dehydrogenase)
- TAF5L (TATA-box binding protein associated factor 5 like)
- RBM15B (RNA binding motif protein 15B)
- PRPF4 (pre-mRNA splicing tri-snRNP complex factor PRPF4)
- TOMM34 (translocase of outer mitochondrial membrane 34)
- NRIP1 (nuclear receptor interacting protein 1)
- MAP4K4 (mitogen-activated protein kinase kinase kinase kinase 4)
- SIGLEC15 (sialic acid binding Ig like lectin 15)
- OVGP1 (oviductal glycoprotein 1)
- CLDN18 (claudin 18)
- NDRG4 (NDRG family member 4)
